# Prednisolone-184 mg/kg in Water-Rat-Liver-3d

Organism: Rattus norvegicus
Source: Enrichr library DrugMatrix
Set type: genes differentially expressed in rat or human cells and tissues after a compound
Resource: https://ntp.niehs.nih.gov/drugmatrix/

Up-regulated or higher (337):
Hspa5, Khk, Lypla1, Zfp36l1, Cmpk1, Pdia3, Pcca, Serping1, Abcb11, Tmem208, Ldhal1, Cyp3a9, Cdc50a, Ppp1r3c, Rad23b, Cidea, Ugt2b15, Jun, Adi1, Fgb, Dhtkd1, Mst1, Psma2, Psma1, Cyp2j3,
Bsg, Faap24, Popdc2, Gclc, Adhfe1, Mrps14, Cyp4f6, Masp2, Ppp4r3a, UGT1A6, Icam1, Pts, Hadh, Hmgcs1, Cpt1a, Pabir1, Rb1, Slc31a1, Hacl1, Ninj1, Hmga2, Gstm1, Cyp3a23-3a1, Rnaset2, Ftcd,
Rnase4, Ndufb10, Nfe2l2, Cltc, Dusp2, Tmem248, Adtrp, C3, Canx, Fam120a, Proc, Dgat2, Slc6a18, Kcna2, Copa, Dmgdh, Banf1, Ahcy, Tmbim6, Suclg1, Manf, Dstn, Cox5a, Plg, Pgk1,
G6pc1, Dpyd, Tgoln2, Hadhb, Hand1, Nptxr, Smad5, Orm1, Retsat, Scarb1, LOC120101643, Pgrmc1, Nlgn2, Agt, Tmem205, Acsl1, Ybx1, Nupr1, Lactb2, Gck, Kynu, Irak1, Atp5f1c, Depp1, Myh9,
Tmem135, Nr1h3, Mmp2, Yipf1, Aadat, Hsd17b10, Slc34a2, Abcc6, Syvn1, Hrk, Cyp51, Rab5if, Fabp2, Maob, A2m, Clta, Serpina3c, Tmem176a, Baat, Slc25a20, Cyp3a18, Atp5f1d, Acp2, Cpq, Tgm2,
Perp, Taldo1, Pon2, Gjb1, Nop10, Cox7b, Uqcrc2, Uqcrh, Scn4a, Sigmar1, Adra2b, Asgr1, Ssr3, Chst10, Ube2l6, Sec11c, Rnf130, Nipsnap3a, Fbp1, Atp5mc1, Rpsa, Abcc2, Fah, Insig2, Apoa5,
Pxmp2, Pdia4, Sdf4, Sds, Mrps28, Gckr, Capn15, Pcbp1, Cycs, Slc25a3, Hsd17b6, Pyroxd2, Comt, Serp1, Inpp5b, Unc5a, Ndufs2, Psmd2, Slpi, Isyna1, Fahd1, Azgp1, C13h1orf115, Lamtor2, Gcgr,
C5h1orf210, Ethe1, Pck1, Akap4, Inhbe, Mxd4, Naxd, Hrg, Pigu, Cdip1, Smim14, Birc2, Tm9sf1, LOC679725, LOC120102456, Oas1k, Psmb2, Nnt, Cbs, Cideb, Acads, Upb1, Tmed2, Sult2a1, Acox2,
Fam111a, Cd302, Prelid1, Slc22a7, Pold4, Sult1a1, Acox1, Serpina3n, Lamp2, Mgst1, Grpel1, Hnrnpm, Pgap6, Oaf, Hp, Sumo3, Etfb, Ndufs7, Lrp11, C4bpa, Ywhah, Serpina11, Fahd2a, Eci3, Serpina3m,
Shmt2, Foxa3, SULT1C1, Slc22a18, Vkorc1, Apoe, Cpt2, Tspan31, Ppp1ca, Park7, Ndufs6, Arf5, Degs1, Nqo1, Cebpa, Ivd, Mtor, Prdx1, Cyp17a1, Litaf, Ctsh, Slc25a30, Pld2, P4hb, Map2k5,
Chka, Dapk1, Sdhb, Fkbp11, Ctsc, Vtn, Chpt1, Tacr1, HSD3B, Atp5mf, Fmo3, Aldh6a1, Enpp3, Ceacam1, Decr1, Adra1b, Sqor, Mal2, Msrb1, Mag, CES5, Pecr, Hibadh, Dpys, Cfi,
Dio1, Cyp2c22, Reep6, Sdhd, Dnajc3, Kdm5b, Hsd17b12, Ghdc, Tmem97, Ephx1, Vrk3, Cth, Slc46a1, Rdh16, Got2, Usp18, Pc, Slc16a1, Adora3, Psmb4, Emc3, Agpat2, Shfl, Plbd2, Abhd2,
Lipc, Creg1, Nme1, Acaca, Os9, Apoa1, Sdf2l1, Fabp1, Ugdh, Isca2, Vps51, Tmem150a, Fth1, Lcat, C2, Hao2, Eif5, Copb2, Sert1, Itih3, Bmp1, Ndfip1, Mrps5, Akr7a3, Helz2,
Hsd3b7, Ei24, Stard10, As3mt, Slc27a2, Fbxw5, Tmem14c, Apcs, Mcee, Cp, Psme4, Osgin1

Down-regulated or lower (263):
Nsdhl, Hmgn1, Snrpel1, Atp5po, Gbe1, Cyp7a1, Col4a1, Cdc42, Cyp2c6, Prph, Pon1, Mrps18b, Hspa8, Btf3, Timm8a1, Rps15, Fetub, Rsrc2, Sec23b, RT1-Da, LOC100910973, Ca3, Col18a1, Mif, Cyp2a2,
Tram1, Hal, Tsku, C1qbp, Fam98a, Agxt2, Nr1h4, Cggbp1, Mtarc2, Pemt, Psmg1, Rab29, Rab38, Txn1, Tubb4b, Naxe, Zfp644, Pbld1, G0s2, Fgfr2, Eef1b2, Akr1c14, Slc10a1, Glyatl2, Nedd8,
Ebpl, Reln, Spp2, Acsl4, Cxcl9, Papss2, Psma4, Rarres2, Stac3, Apoc1, Klkb1, Rps8, Tbca, Stmn1, Dcxr, Adh1c, Cxcl12, Hprt1, Ldha, Sar1b, Rps19, Atp5mc3, Dnase1l3, Rpl39, Pah,
RGD1564906, Rps11, Ibsp, Rnls, Cops4, Tpt1, Sub1, Lamtor1, Rdh11, Dhrs7, Aldh3a2, Ndufa5, Serbp1, Nsun2, Arv1, Ddc, Polr2i, Sc5d, Sf3b2, Clk4, Apoa2, Ppa1, Mgmt, Dnajc15, Acaa1b,
Psmb3, Ndufb5, Msmo1, Herpud1, Cd14, Sod1, Wdfy1, Sparc, Prpsap2, Slco2b1, Gamt, Erlin1, Pccb, Rpl6, Srd5a1, Gsta2, Calm2, Phb2, Ugp2, Gsta3, Pmpca, Gys2, Fads2, Itm2c, Mgat2,
Nrep, Glod5, Ces1e, Rps20, Fmo1, Amfr, Nipsnap1, Ube2b, Ccdc80, Wfdc2, Rpl23, Snrnp25, Vps29, Bri3, Rpl12, Slc19a2, Tprg1l, Cyp2e1, Mbl1, Hsd17b2, Plac8, Bola1, Pnp, Alad, Bckdhb,
Gstt3, Psme2, Lhpp, Rps10, Cpn1, Hspe1, Rps17, Sult1e1, Rnf128, Clpx, Rpl10, Plk2, Serpina10, Tyrobp, Rbis, Grhpr, Selenow, Rps3a, Inmt, Trap1, Tmed7, Pmvk, Cdo1, Pitpnb, RGD1561181,
Nup88, Npm1, Urod, Tars1, Ostf1, Akr1d1, Amigo3, Cyp1a2, Igfbp3, Apeh, Nme2, Psmb10, Ccl6, Aif1, Fmo5, Mier1, Cstb, Acly, Rnf7, Echdc1, Alb, Tmem50a, Acaa2, Cpb2, Macrod1,
Gnmt, Itpa, Fh, Avpr1a, Puf60, Alas2, Dram2, Psme1, Jade1, Pigr, Gk, Fcgrt, Hnrnpk, Fbxo9, Bkgd, Psma6, Ubl4a, Rps6, Tmem256, Cela1, Tcp1, Eif2s2, Gc, RGD1565157, Egfr,
Tst, Fcna, C1qa, Macroh2a1, Prodh2, Lrpap1, Abca8a, St3gal6, Timm10, Stat2, Fads1, Idi1, Rpl32, C1qc, Psma5, Mvk, Xylb, Mrpl28, Rbp1, Urah, Mrfap1, Zfp598, Acadm, Ces1c, C4bpb,
Hacd2, Kmo, Mrps24, C9, Haao, Eif4a1, Rpl10a, Eif2s1, Ndufb8, Npc2, Cd74, Fabp7, Bzw1
